Organism: Mus musculus
Source: Enrichr library Drug Perturbations from GEO
Set type: genes differentially expressed after treatment with a drug or compound
Resource: http://www.ncbi.nlm.nih.gov/geo/

Up-regulated or higher (311):
1810055G02Rik, Abhd17a, Acadm, Actn4, Ahr, Aimp1, AK010878, Akap12, Amd1, Anapc2, Anapc7, Ankrd13a, Anxa5, Ap3s1, Areg, Por, Arl3, Arl6ip1, Arln, Arpc2, Arpc3, Atg101, Atox1, Atp5f1b, Atp6v1a,
Atp6v1c1, Azin1, BC031181, Bcl2l11, Btg2, Bud31, Cadm4, Calm1, Calr, Calu, Carhsp1, Casp3, Cbx4, Ccn1, Ccn2, Ccnd3, Cct2, Cd44, Cd81, Cdh1, Cdk2ap2, Cdkn2d, Cggbp1, Chchd10, Chchd2,
Chchd2l2, Chka, Clp1, Clptm1, Clu, Cnep1r1, Copa, Cox19, Cox6a1, Cox6b1, Cpeb4, Creld2, Crip2, Csnk2b, Csrp1, Ctnnb1, Ctsl, Cyb5r3, Cystm1, Dad1, Ddit3, Dhx40, Dap3, Dolk, Dstn,
Dusp14, Dusp2, Dynll1, Dynll2, Dynlt1a, Edem3, Eef1a1, Efna3, Egr1, Ehd4, Elf3, Elovl5, Elp5, Errfi1, Ezr, F2r, Fam107b, Fam117a, Fam53c, Fam91a1, Fbxo33, Fbxw11, Fos, Frmd6, Frmd8,
Ftl1, Gabarapl2, Gatd3a, Gm11702, Gm6788, Gna11, Golm1, Got1, Grn, Grpel1, Gsta4, Gtf2e2, H1f0, H1f2, H2ac25, H2bc13, H3f3a, H3f3b, Hadh, Hadhb, Hbegf, Hk1, Hpcal1, Hs6st1, Hsp90aa1,
Hspa5, Hspa8, Hycc1, Id1, Id2, Idi1, Ifi30, Ifrd1, Ilk, Impdh2, Insig2, Ipo7, Isca1, Iscu, Itm2c, Itpa, Itpk1, Itprid2, Krt18, Krt19, Krt20, Krt8, Lamp1, Las1l, Lcmt1,
Litaf, LOC100503721, Manf, Map1lc3b, Map2k3, MARC2, Marchf6, Mdh2, Med31, Mif, Mindy3, Mknk2, Pfn2, Mprip, Mrpl22, Mrpl43, Mrps22, Msrb1, Mt1, Mt2, Mtap, Myl12b, Myl6, Natd1, Ndufb10,
Ndufv3, Neat1, Nedd8, Net1, Nherf1, Niban2, Nop10, Nptn, Nr4a1, Nrarp, Oaz1, Oaz2, Ormdl2, Osbpl2, Oser1, P4hb, Pacsin2, Papss1, Pcyox1, Pdcl3, Pdlim7, Pdxk, Pebp1, Pfdn2, Pfdn6,
Pigf, Plat, Plk2, Pmaip1, Polr1d, Polr2b, Polr2e, Polr2g, Polr2j, Polr2l, Pptc7, Prdx1, Prkcd, Prkci, Psma2, Psmd2, Psmd5, Psmd8, Ptpn1, Pxn, Rab5if, Rack1, Rars1, Reep6, Rell1,
Rhob, Rhoc, Rilpl2, Rita1, Rmnd5a, Rnf181, Romo1, Rpa1, Rpl11, Rpl36al, Rpl36a, Rpl7, Rpl8, Rplp0, Rps10, Rps12, Rps15, Rps15a, Rps21, Rps27a, Rps3, Rps6-ps4, Rras2, Rsph3b, S100a11, Sacm1l,
Sap30, Saraf, Sat1, Sec16a, Senp3, Serpine1, Sertad2, Sesn3, Sf3b5, Spp1, Sgtb, Sirt7, Siva1, Skp1, Slc16a1, Slc2a1, Slc30a4, Slc40a1, Snrpd2, Snx3, Sox11, Sptan1, Sqstm1, Srebf1, Srp14,
Ssr2, Stx7, Sub1, Sugt1, Supt5, Syap1, Taf9-ps, Taldo1, Taok3, Tcf19, Tgoln1, Tma7, Tmem41a, Tmem50b, Tmem60, Tmsb4x, Tpst2, Tpt1, Trappc10, Triap1, Tuba1a, Tuba4a, Tubg1, Txnip, Ubb-ps,
Unc119, Uqcrfs1, Vcl, Vdac2, Vkorc1, Wfs1, Wwtr1, Zc3h14, Zc3h15, Zfp277

Down-regulated or lower (289):
Adamts5, Adamts1, Adnp, Agpat3, AIM1, Aimp2, Ajuba, Alyref, Ampd2, Ankrd1, Anln, Anp32b, Anxa3, Arl4c, Atf1, Atp1b3, Atp5me, Atp6v0c, Atp6v1f, B230219D22Rik, Bag2, Bax, BC094435, Bcar3, Bhlhe40, Bicc1,
Bok, C1qbp, Capg, Capn2, Cav2, Cbfb, Ccna2, Ccnd1, Ccnd2, Ccng1, Cd14, Cd151, Cdc20, Cdc34, Cdh16, Cdh2, Cdk1, Cdk2ap1, Cdkn1a, Cenpa, Cers2, Chmp6, Cks2, Cldn3, Cldn4,
Clic1, Cnbp, Coa3, Csde1, Csnk1d, Cstb, Ctbp1, Cul1, Cxcl16, D17H6S56E-5, Dbf4, Ddit4, Ddx3x, Dglucy, Dtwd1, E430024C06RIK, Eef1b2, Eef1e1, Eef1g, Eif1, Eif1a, Eif3a, Eif4a1, Eif4g2, Eif5,
Eif5a, Elovl6, Eno1, Eno1b, Epc1, Eps8, Erdr1x, Erh, Fabp5, Fgfbp1, Fhl2, Fst, Gar1, Gclc, Gclm, Gdf15, Gm10268, Gm10335, Gm10709, Gm12191, Gm13430, GM20253, Gm3150, Gm3579, GM3601,
Gm5805, Gm7334, Gnb2, Gng5, Gnl3, Grb7, Gsta1, H2ac23, Hectd1, Hint1, Hmga1b, Hmga2, Hmgb1, Hmgb2, Hmgb3, Hnrnpa3, Hnrnpab, Hnrnpu, Hoxd9, Hs3st1, Hsp90ab1, Hspa1b, Hspd1, Htra1, Il24,
Irs1, Itga3, Itgb2, Bri3, Kansl2, Kbtbd2, Kpna2, Kpnb1, Krt7, Krt80, Lad1, Lamtor1, Lasp1, Lbr, Ldha, Lgals3, LOC100044627, LOC100048552, LOC100504949, Ly6a, Ly6c1, Mapk6, Mapre1, Mbnl1, Mid1ip1,
Mki67, Mmp14, Morf4l1-ps1, Mrpl27, Mrps18b, Mybbp1a, Naca, Nae1, Nckap1, Nme1, Nme2, Myc, Nop56, Npepps, Nupr1, Pabpn1, Pcbp1, Pcna, Pcolce, Pdcd6, Pdia3, Pfn1, Pgam5, Phc2, Phgdh,
Phlda3, Pimreg, Plin2, Plk1, Plpp2, Polr2m, Pop7, Ppp2ca, Ppp2r1a, Ppp4r2, Prkg2, Prmt1, Psmc2, Psmc3, Ptgs2, Ptma, Ptpmt1, Ptpn12, Ptprb, Puf60, Pwp2, Qrich1, Ranbp1, Rassf7, Rbm3,
Rbm7, Rbms1, Rbx1, Rdh11, Rnf4, Rpl10a, Rpl12, Rpl14-ps1, Rpl17-ps10, Rpl17-ps9, Rpl19, Rpl21, Rpl27a, Rpl3, Rpl31-ps12, Rpl35, Rpl38, Rpl39, Rpl41, Rpl6, Rps11, Rps14, Rps16-ps2, Rps23, Rps24,
Rps27l, Rps27rt, Rps29, Rps3a1, Rps8, Rrm2, Rrs1, S100a4, S100a6, Sc5d, Scd2, Sco2, Set, Slc20a1, Slc25a5, Slc38a1, Slc38a2, Smtn, Snrpa, Snw1, Snx17, Snx9, Acat2, Sprr1a, Srsf1,
Srsf5, Srsf6, Sumo2, Sumo3, Swi5, Tacc2, Tax1bp3, Tceal9, Me1, Tcp1, Tgfbr2, Tgif1, Tipin, Tjp1, Tk1, Tnfaip2, Tnfrsf12a, Tnks2, Tnnt2, Trim28, Trim59, Trip6, Tuba1b, Tubb5, Ube2c,
Ube2g1, Ube2z, Uqcrb, Vbp1, Vps4b, Wasf2, Wasl, Wnt7a, Wnt7b, Yeats4, Ywhah, Zmat3, Zzz3

Gene list: SODIUM BUTYRATE 5222465 mouse GSE4410 sample 3582
Study: GSE4410
